Organism: Homo sapiens
Source: Enrichr library LINCS L1000 Chem Pert
Set type: genes differentially expressed after treatment with a drug or compound
Resource: https://clue.io/

Up-regulated or higher (34):
- HUNK (hormonally up-regulated Neu-associated kinase)
- DNAJC6 (DnaJ heat shock protein family (Hsp40) member C6)
- CCDC85B (coiled-coil domain containing 85B)
- ADH5 (alcohol dehydrogenase 5 (class III), chi polypeptide)
- KCNS3 (potassium voltage-gated channel modifier subfamily S member 3)
- PKLR (pyruvate kinase L/R)
- KCND3 (potassium voltage-gated channel subfamily D member 3)
- PRKG1 (protein kinase cGMP-dependent 1)
- HUS1 (HUS1 checkpoint clamp component)
- ZZEF1 (zinc finger ZZ-type and EF-hand domain containing 1)
- PTGDR (prostaglandin D2 receptor)
- TAX1BP1 (Tax1 binding protein 1)
- MRM1 (mitochondrial rRNA methyltransferase 1)
- CDC14A (cell division cycle 14A)
- PPCDC (phosphopantothenoylcysteine decarboxylase)
- TBC1D1 (TBC1 domain family member 1)
- ASRGL1 (asparaginase and isoaspartyl peptidase 1)
- CORO1A (coronin 1A)
- PHKB (phosphorylase kinase regulatory subunit beta)
- SERPINA6 (serpin family A member 6)
- RAB3GAP1 (RAB3 GTPase activating protein catalytic subunit 1)
- POLR2I (RNA polymerase II subunit I)
- NRG1 (neuregulin 1)
- WNT7A (Wnt family member 7A)
- DICER1 (dicer 1, ribonuclease III)
- WSB2 (WD repeat and SOCS box containing 2)
- NR4A1 (nuclear receptor subfamily 4 group A member 1)
- BNIP3 (BCL2 interacting protein 3)
- KRT31 (keratin 31)
- MVB12B (multivesicular body subunit 12B)
- EXOSC4 (exosome component 4)
- ANXA11 (annexin A11)
- CEP76 (centrosomal protein 76)
- ACTL7A (actin like 7A)

Down-regulated or lower (28):
ABHD2 ACSBG1 AP1M2 ATF1 ATP6V0A2 BABAM2 BEX4 BRAP CD164 CD55 CEP85 CIB2 DLEC1 DR1 ECEL1 F11R FAM234B FOXG1 GAP43 GAPDH HFE HNRNPH3 INTS3 LDB3 RC3H2
SLC5A6 TMCO1 ZXDC

Gene set: CPC001 PC3 24H-syk inhibitor-10.0
